Markers Of Lateral Hypothalamic Area In Hypothalamus PMID22996553
Mus musculus, Enrichr library HDSigDB Mouse 2021

Study: PMID:22996553
Set type: gene signatures collected for Huntington's disease research
Resource: https://www.hdinhd.org/

Genes (15):
- Azgp1 (alpha-2-glycoprotein 1, zinc)
- Barhl1 (BarH like homeobox 1)
- Barhl2 (BarH like homeobox 2)
- Btbd16 (BTB domain containing 16)
- Carns1 (carnosine synthase 1)
- Cdh19 (cadherin 19, type 2)
- Chp2 (calcineurin-like EF hand protein 2)
- Cmtm5 (CKLF-like MARVEL transmembrane domain containing 5)
- Hhip (Hedgehog-interacting protein)
- Lpl (lipoprotein lipase)
- Myot (myotilin)
- Opalin (oligodendrocytic myelin paranodal and inner loop protein)
- Scube3 (signal peptide, CUB domain, EGF-like 3)
- Sec14l5 (SEC14-like lipid binding 5)
- Tnni3 (troponin I, cardiac 3)
